Fedratinib (hydrochloride hydrate)_LoVo
Homo sapiens, Harmonizome dataset Tahoe Therapeutics Tahoe 100M Perturbation Atlas

Fedratinib (hydrochloride hydrate) perturbation in LoVo cell line (Tahoe Therapeutics)

Set type: drug perturbation
Association: gene-drug perturbation associations by differential expression of gene following drug perturbation
Measurement: gene expression by RNA-seq

Increased expression (100):
- ACTG1 (actin gamma 1)
- INTS6 (integrator complex subunit 6)
- ZSWIM6 (zinc finger SWIM-type containing 6)
- DSPP (dentin sialophosphoprotein)
- LMO7 (LIM domain 7)
- PABPC1 (poly(A) binding protein cytoplasmic 1)
- POTEF (POTE ankyrin domain family member F)
- LDHA (lactate dehydrogenase A)
- ARIH1 (ariadne RBR E3 ubiquitin protein ligase 1)
- HSP90B1 (heat shock protein 90 beta family member 1)
- NPM1 (nucleophosmin 1)
- SLCO1B3-SLCO1B7 (SLCO1B3-SLCO1B7 readthrough)
- EIF4A2 (eukaryotic translation initiation factor 4A2)
- HSP90AA1 (heat shock protein 90 alpha family class A member 1)
- PDLIM5 (PDZ and LIM domain 5)
- HSP90AB1 (heat shock protein 90 alpha family class B member 1)
- HNRNPA1 (heterogeneous nuclear ribonucleoprotein A1)
- PCBP2 (poly(rC) binding protein 2)
- PTPRB (protein tyrosine phosphatase receptor type B)
- CATSPERB (catsper channel auxiliary subunit beta)
- ZC3HAV1 (zinc finger CCCH-type containing, antiviral 1)
- EEF1A1 (eukaryotic translation elongation factor 1 alpha 1)
- CD55 (CD55 molecule (Cromer blood group))
- GMDS (GDP-mannose 4,6-dehydratase)
- ZCCHC7 (zinc finger CCHC-type containing 7)
- SQSTM1 (sequestosome 1)
- P4HA1 (prolyl 4-hydroxylase subunit alpha 1)
- ASPH (aspartate beta-hydroxylase)
- CALB1 (calbindin 1)
- IL1RAPL1 (interleukin 1 receptor accessory protein like 1)
- FRMD5 (FERM domain containing 5)
- NABP1 (nucleic acid binding protein 1)
- CANX (calnexin)
- P4HB (prolyl 4-hydroxylase subunit beta)
- LRRC23 (leucine rich repeat containing 23)
- MYO1E (myosin IE)
- GLS2 (glutaminase 2)
- ITPRID2 (ITPR interacting domain containing 2)
- NAB1 (NGFI-A binding protein 1)
- PIK3R3 (phosphoinositide-3-kinase regulatory subunit 3)
- KRT8 (keratin 8)
- VMP1 (vacuole membrane protein 1)
- RCOR1 (REST corepressor 1)
- EXT1 (exostosin glycosyltransferase 1)
- UBAP2 (ubiquitin associated protein 2)
- HSPA8 (heat shock protein family A (Hsp70) member 8)
- HERC4 (HECT and RLD domain containing E3 ubiquitin protein ligase 4)
- APLP2 (amyloid beta precursor like protein 2)
- FNIP1 (folliculin interacting protein 1)
- EZR (ezrin)
- OGDH (oxoglutarate dehydrogenase)
- PPP1R15A (protein phosphatase 1 regulatory subunit 15A)
- DNAJA1 (DnaJ heat shock protein family (Hsp40) member A1)
- CCNYL1 (cyclin Y like 1)
- ADIPOR2 (adiponectin receptor 2)
- CTNNA1 (catenin alpha 1)
- TMF1 (TATA element modulatory factor 1)
- BNIP3L (BCL2 interacting protein 3 like)
- PLK2 (polo like kinase 2)
- HERPUD1 (homocysteine inducible ER protein with ubiquitin like domain 1)
- SLC9A1 (solute carrier family 9 member A1)
- RABGEF1 (RAB guanine nucleotide exchange factor 1)
- MPRIP (myosin phosphatase Rho interacting protein)
- SKP1 (S-phase kinase associated protein 1)
- PEAK1 (pseudopodium enriched atypical kinase 1)
- SLC5A3 (solute carrier family 5 member 3)
- MYO5B (myosin VB)
- IFRD1 (interferon related developmental regulator 1)
- UBC (ubiquitin C)
- ERRFI1 (ERBB receptor feedback inhibitor 1)
- SPTAN1 (spectrin alpha, non-erythrocytic 1)
- AEBP2 (AE binding protein 2)
- MYL6 (myosin light chain 6)
- MYH14 (myosin heavy chain 14)
- PDXDC1 (pyridoxal dependent decarboxylase domain containing 1)
- GFPT1 (glutamine--fructose-6-phosphate transaminase 1)
- SLC12A2 (solute carrier family 12 member 2)
- FBXO11 (F-box protein 11)
- LARP1B (La ribonucleoprotein 1B)
- CRIM1 (cysteine rich transmembrane BMP regulator 1)
- SNX14 (sorting nexin 14)
- IRF1 (interferon regulatory factor 1)
- ENO1 (enolase 1)
- PHLDA1 (pleckstrin homology like domain family A member 1)
- PGM3 (phosphoglucomutase 3)
- MLEC (malectin)
- BRD2 (bromodomain containing 2)
- FXR1 (FMR1 autosomal homolog 1)
- MCL1 (MCL1 apoptosis regulator, BCL2 family member)
- TMED2 (transmembrane p24 trafficking protein 2)
- HDLBP (high density lipoprotein binding protein)
- SF3B1 (splicing factor 3b subunit 1)
- ATF3 (activating transcription factor 3)
- FZR1 (fizzy and cell division cycle 20 related 1)
- MSH4 (mutS homolog 4)
- EIF1 (eukaryotic translation initiation factor 1)
- COPB1 (coat protein complex I subunit beta 1)
- DNAJC3 (DnaJ heat shock protein family (Hsp40) member C3)
- ATP2B1 (ATPase plasma membrane Ca2+ transporting 1)
- ARRDC3 (arrestin domain containing 3)

Decreased expression (100):
- RPLP1 (ribosomal protein lateral stalk subunit P1)
- PKP2 (plakophilin 2)
- THSD4 (thrombospondin type 1 domain containing 4)
- TMSB10 (thymosin beta 10)
- MDM2 (MDM2 proto-oncogene)
- PDE4D (phosphodiesterase 4D)
- PRSS3 (serine protease 3)
- PTPRR (protein tyrosine phosphatase receptor type R)
- TXNRD1 (thioredoxin reductase 1)
- TBL1XR1 (TBL1X/Y related 1)
- WWC1 (WW and C2 domain containing 1)
- FOXO1 (forkhead box O1)
- EPS8 (EGFR pathway substrate 8, signaling adaptor)
- FLNB (filamin B)
- LGR5 (leucine rich repeat containing G protein-coupled receptor 5)
- FOXP1 (forkhead box P1)
- ABHD17C (abhydrolase domain containing 17C, depalmitoylase)
- PARP14 (poly(ADP-ribose) polymerase family member 14)
- RRBP1 (ribosome binding protein 1)
- PLAC8 (placenta associated 8)
- PCDHB16 (protocadherin beta 16)
- SH3RF2 (SH3 domain containing ring finger 2)
- STAT1 (signal transducer and activator of transcription 1)
- RPS19 (ribosomal protein S19)
- RPS24 (ribosomal protein S24)
- TRIM2 (tripartite motif containing 2)
- ITGA2 (integrin subunit alpha 2)
- P3H2 (prolyl 3-hydroxylase 2)
- SHROOM3 (shroom family member 3)
- ETV6 (ETS variant transcription factor 6)
- YWHAZ (tyrosine 3-monooxygenase/tryptophan 5-monooxygenase activation protein zeta)
- SERPINB5 (serpin family B member 5)
- CDC42BPA (CDC42 binding protein kinase alpha)
- RPLP2 (ribosomal protein lateral stalk subunit P2)
- ATP10B (ATPase phospholipid transporting 10B (putative))
- PDE8A (phosphodiesterase 8A)
- TNRC18 (trinucleotide repeat containing 18)
- RIGI (RNA sensor RIG-I)
- RPL34 (ribosomal protein L34)
- RFX3 (regulatory factor X3)
- RPS6 (ribosomal protein S6)
- ANXA11 (annexin A11)
- PPARG (peroxisome proliferator activated receptor gamma)
- KCNK1 (potassium two pore domain channel subfamily K member 1)
- UBE2H (ubiquitin conjugating enzyme E2 H)
- TBC1D8 (TBC1 domain family member 8)
- RPS21 (ribosomal protein S21)
- SLCO1B3 (solute carrier organic anion transporter family member 1B3)
- MX2 (MX dynamin like GTPase 2)
- PPP2R2A (protein phosphatase 2 regulatory subunit Balpha)
- PRELID2 (PRELI domain containing 2)
- RFX7 (regulatory factor X7)
- RAP1B (RAP1B, member of RAS oncogene family)
- SEMA4B (semaphorin 4B)
- VPS37B (VPS37B subunit of ESCRT-I)
- CTNND1 (catenin delta 1)
- FERMT1 (FERM domain containing kindlin 1)
- BCL2L1 (BCL2 like 1)
- AVL9 (AVL9 cell migration associated)
- RPS23 (ribosomal protein S23)
- NF1 (neurofibromin 1)
- WARS1 (tryptophanyl-tRNA synthetase 1)
- TLN2 (talin 2)
- TCF12 (transcription factor 12)
- KLF3 (KLF transcription factor 3)
- PLEKHA5 (pleckstrin homology domain containing A5)
- ETNK1 (ethanolamine kinase 1)
- PELI1 (pellino E3 ubiquitin protein ligase 1)
- HNRNPD (heterogeneous nuclear ribonucleoprotein D)
- PTEN (phosphatase and tensin homolog)
- PTPN12 (protein tyrosine phosphatase non-receptor type 12)
- TAX1BP1 (Tax1 binding protein 1)
- RHPN2 (rhophilin Rho GTPase binding protein 2)
- TSPAN8 (tetraspanin 8)
- PTPN13 (protein tyrosine phosphatase non-receptor type 13)
- RNF213 (ring finger protein 213)
- ANK3 (ankyrin 3)
- MX1 (MX dynamin like GTPase 1)
- PTPRG (protein tyrosine phosphatase receptor type G)
- MYO1D (myosin ID)
- RNF145 (ring finger protein 145)
- CARD16 (caspase recruitment domain family member 16)
- PAN3 (poly(A) specific ribonuclease subunit PAN3)
- SPATS2L (spermatogenesis associated serine rich 2 like)
- FAT1 (FAT atypical cadherin 1)
- AOPEP (aminopeptidase O (putative))
- PLSCR1 (phospholipid scramblase 1)
- IFI6 (interferon alpha inducible protein 6)
- RPL37A (ribosomal protein L37a)
- KDM7A (lysine demethylase 7A)
- ZFAND3 (zinc finger AN1-type containing 3)
- RPL35A (ribosomal protein L35a)
- SH3RF1 (SH3 domain containing ring finger 1)
- SCAF11 (SR-related CTD associated factor 11)
- NT5C2 (5'-nucleotidase, cytosolic II)
- ANKRD28 (ankyrin repeat domain 28)
- DSG4 (desmoglein 4)
- NCOA7 (nuclear receptor coactivator 7)
- RBM47 (RNA binding motif protein 47)
- MKI67 (marker of proliferation Ki-67)
